Genes Up-Regulated By 1.0 Mg/Kg PDE10A Inhibitor In Striatum Of HdhQ175 Mice GSE89505
Homo sapiens, Enrichr library HDSigDB Human 2021

Study: GSE89505
Set type: gene signatures collected for Huntington's disease research
Resource: https://www.hdinhd.org/

Genes (104):
LRRC26 PER2 CCL3L1 NRN1L DEPP1 NPB PLK3 CSRNP1 USP44 RCVRN DUSP2 SPATA31F1 AGER SLC25A25 NR4A1 CALHM3 DUSP6 CCL3 STX11 STK40 AVIL KLF14 EGR2 TRAV8-1 PHLDA1
CATSPERT ART1 PLAAT5 LCN2 HIC1 CDIPTOSP TIPARP TLR8 NFKBID JUNB YJEFN3 CBX8 SCTR MUC1 AOX2P CCL18 MIDN QPRT PNMT AMIGO3 VGF IRS2 ADRB1 LTB4R2 SPAG6
NAB2 ARC SERTAD1 NRTN KDF1 ASB14 PER1 CDC34 KCNK7 MNT BHLHE40 KLF10 RPS13 OR10H5 SLC16A8 OR10H2 ACMSD PTPRCAP CCDC188 CCL3L3 DUSP1 COX7B2 LOXHD1 FOSL2 ASB10
AFM DNAJB5 BCL3 GADD45B DUSP5 PRND BATF3 GPR3 LYZ SUCNR1 SPATA2L REL GPR19 KDM6B LIPH TAS1R2 SLC9A3 EGR4 OR10H1 SPATA31F2P RAB44 PWWP4 FOS CISH FSCN2
EGR3 TRAV8-3 SIK1 EGR1
